# CPC008 PC3 6H-ncgc00182380-01-10.0

Organism: Homo sapiens
Source: Enrichr library LINCS L1000 Chem Pert
Set type: genes differentially expressed after treatment with a drug or compound
Resource: https://clue.io/

Up-regulated or higher (20):
- NR0B1 (nuclear receptor subfamily 0 group B member 1)
- ZNF586 (zinc finger protein 586)
- CGGBP1 (CGG triplet repeat binding protein 1)
- ALDOB (aldolase, fructose-bisphosphate B)
- BCL10 (BCL10 immune signaling adaptor)
- APC2 (APC regulator of Wnt signaling pathway 2)
- IGHM (immunoglobulin heavy constant mu)
- BCKDK (branched chain keto acid dehydrogenase kinase)
- HHEX (hematopoietically expressed homeobox)
- ARFRP1 (ARF related protein 1)
- PRB1 (proline rich protein BstNI subfamily 1)
- PTK2B (protein tyrosine kinase 2 beta)
- HSPH1 (heat shock protein family H (Hsp110) member 1)
- IMPG1 (interphotoreceptor matrix proteoglycan 1)
- CD86 (CD86 molecule)
- BABAM2 (BRISC and BRCA1 A complex member 2)
- SMNDC1 (survival motor neuron domain containing 1)
- BBS4 (Bardet-Biedl syndrome 4)
- MELK (maternal embryonic leucine zipper kinase)
- DNAJC4 (DnaJ heat shock protein family (Hsp40) member C4)

Down-regulated or lower (20):
AKR1A1, ZYX, ZNHIT6, AKIRIN2-AS1, ZNF783, NPRL2, ZNHIT2, ZNF79, CHD8, AURKA, ZNHIT3, ZSCAN12, CARMIL1, CHRNG, BHLHE40, GRM5, EIF2B3, RAC2, ADAM17, ASAP2
